(+)-Pulegone-200 mg/kg in CMC-Rat-Kidney-5d
Rattus norvegicus, Enrichr library DrugMatrix

Set type: genes differentially expressed in rat or human cells and tissues after a compound
Resource: https://ntp.niehs.nih.gov/drugmatrix/

Up-regulated or higher (286):
Rps17, LOC100125365, Grpel1, Ing4, Atp5f1a, Tmem11, Pbld1, Son, Tmem183a, Pum2, Akap4, Cdh1, Fkbp5, Selenbp1, Larp4b, Prpsap2, Ppp2ca, Dnaja2, Ppcs, Dennd1a, Dazap1, Ephx1, Sorbs1, Cyp2e1, Anpep,
Cul3, Mrpl16, Gstp1, Gldc, Uhrf2, Fat1, Slc17a5, Pc, Rhbdf1, Pah, Sf3b2, Lsm14a, Glul, Abtb2, Tacr1, Gstt3, Kmo, Pcbp1, Grhpr, Prodh2, Tsc22d3, Baz1b, Arf4, Hibadh, G6pc1,
Tmem205, Bsg, Glyatl2, Rbis, Mrpl41, Pfdn1, Odc1, Scrn2, Puf60, Mpc1, Fbln5, Ndufb5, Kcna2, Mxd4, Rnf181, Psmd13, Fmnl3, Nat8f3, Mgat3, Ubl3, Cdc50a, Hnrnpk, Slc25a45, Adora3, Atp5mc3,
Pacc1, Dcxr, Ctsh, Timm8a1, Cltc, Acsl4, Micos10, Acsm2, S100b, Eef1b2, Gsta2, Exosc5, Txn1, Rab29, Mmp11, Gnpnat1, Uba2, Esd, Plbd2, Scoc, Cnot8, Snx5, Rps11, Slc4a4, Unc5a,
Emc3, Mgat4b, Acadvl, Ccng1, Zfand6, Hspa8, Bkgd, Hspe1, Auh, Spsb1, Mgp, Cpeb4, Rhoa, Vdac2, Mrpl53, Tmem256, Pan3, Slc25a10, Gclc, Banf1, Naxd, Chmp5, Mrps12, Dusp2, Ddc,
Top1, Oxa1l, Pck1, Calb1, Mrps5, Hand1, Mrps35, Dab2ip, Ntmt1, Gdi2, Tsen34, Pnpla2, Pabir1, Mtarc2, Rarres2, Wbp1l, Stard7, Rapgef5, Clcn1, Ethe1, Hadh, Cxxc5, Hrk, Usp8, Nptxr,
Sypl1, Bckdhb, Ube2j2, Osgin1, Zfp598, Acaa1b, Ttc1, Ankrd13c, Hao2, Gpha2, Pgap6, Akr1b1, Fcf1, Rps8, Minpp1, Selenof, Hprt1, Dync1i2, Hmgn1, Churc1, Araf, Hipk1, Arl6ip5, Lage3, Calml4,
Gnb1, Aldh6a1, Park7, Cic, Cdk11bl1, Crb3, Dram2, Tmem150a, Acaa2, Myo9a, Ergic1, Arl8b, HIAT1, Cops6, Oplah, Usp2, Herpud1, Agxt2, Sert1, Gars1, Mrps25, Msrb1, Ptpn21, Ndufa5, Nr0b2,
Rpsa, Thnsl2, Rbbp6, Apoo, Plpbp, Gstm1, Gsta3, Rpl23, Kmt2b, Fhl1, Wbp2, Snx2, Nfib, Ndufb11, Immt, Acat1, Gda, Zbtb7a, Uty, Acox1, Cipc, Marchf6, Lrpap1, Perp, Ankrd37, Chst10,
Tns1, Papss1, Nr1d2, Dnpep, Kiaa1191, G3bp2, Uxt, Tubb4b, Rps20, Ugdh, Sat2, Atp5f1c, Eps8, Csde1, Slc25a33, Pyroxd2, Rnf10, Col4a5, Prodh1, Mrpl9, Btf3, Ldhb, Prelid1, Rab5if, Eif5,
Ivns1abp, Gramd1b, Dnajb9, Pxmp4, Palm2akap2, Tbca, Kmt5a, Kgd4, Trappc13, Rhoc, Tmem252, Rbbp7, Cyp4a8, Cyb5a, Nsmaf, Muc17, Rere, Rrp7a, Kifap3, Cpt1a, Atp6v1c1, Vegfa, Ube2b, Tsku, Col6a3,
Rpp14, Lyplal1, Ptdss1, Pacsin2, Clk4, Phb2, Txnip, Slc30a9, Abcc4, LOC690109

Down-regulated or lower (314):
Abhd14b, Acad8, Acadm, Acp5, Acss2, Acta2, Acy1, Ahcy, Ak3, Akr1a1, Akr7a3, Akt2, Amacr, Ankrd46, Anxa5, Ap2m1, Apcs, Apoe, Aqp7, Arl2bp, Armc10, Aspa, Aspg, Atad1, Atp1b1,
Atp5mc1, Atp5mc2, Atp5mf, Atp5pb, Atp5po, Atp6ap2, Bend5, Bex3, Bmal1, Bri3, Btg2, Bud31, C1h11orf58, C1qbp, Calm2, Calm3, Cbs, Ccl6, Cd63, Cd74, Cdc42, Cela1, Ces1c, Cfl1, Cggbp1,
Ciapin1, Cidea, Cisd3, Cltrn, Comt, Copz1, Coq7, Cotl1, Cox19, Cox5a, Crtap, Cryab, Crym, Cuta, Cx3cl1, Cxcl12, Cyb5b, Cycs, Dao, Dapk1, Ddit4l, Defb1, Dek, Dio1, Dnajc3,
Dpp4, Dstn, Dynll1, Echdc1, Eci3, Eef2, Ehd1, Eif4g2, Enpep, Ephx2, Erp29, Espn, Exosc4, Fahd1, Fahd2a, Fam20c, Fbp1, Fh, Fkbp1a, Fmo1, Folr1, Fth1, Furin, Fxyd2, G0s2,
Gamt, Gatm, Gbe1, Gc, Gclm, Ggh, Glod5, Gprc5c, Gpx3, Grem1, Gucy1b2, Guk1, H1f0, Hadhb, Hnmt, Hsbp1, Hsd11b2, Hspa4, Ibsp, Id2, Id4, Igfbp5, Igsf11, Inmt, Inpp5f,
Ipmk, Irf2bpl, Irf7, Itm2c, Itpa, Jtb, Jun, Kank1, Kat2b, Kdelr2, Kifc1, Kmt5c, Lamp1, Lamtor1, Ldha, Lhpp, Lmbrd1, LOC100910973, LOC103690178, LOC302085, Lrp2, Lrpprc, Ltbp4, Macrod1, Macroh2a1,
Mal2, Map4k3, Mdh2, Med1, Mmp14, Mpst, Mrfap1, Mrpl18, Mrpl27, Mrpl30, Msmo1, Nap1l1, Naxe, Ndrg1, Ndufa3, Ndufaf8, Ndufb10, Ndufb7, Ndufb8, Ndufs2, Ndufs7, Ndufv2, Nedd4, Nedd8, Nek7,
Nherf1, Nit1, Nlrp6, Nme2, Nme3, Npc2, Nrep, Ola1, Ostf1, Pccb, Pcolce, Pdcd6ip, Pdia3, Pdzk1ip1, Pgam1, Pgk1, Pklr, Plau, Pllp, Pnrc1, Polr2g, Popdc2, Ppp1cc, Ppp1r1a, Prdx1,
Prdx2, Prr13, Psmb3, Psmc1, Psme1, Psmg1, Psph, Ptgds, Ptger3, Pth2r, PTHR1, Ptpn11, Pts, Pttg1ip, Rack1, Raly, Ranbp1, Rap1gap, Rbp1, RGD1561181, RGD1564906, RGD1565157, Rheb, Rida, Rnaset2,
Rnf130, Rnpep, Rpl10, Rpl21, Rpl29, Rpl6, Rps15, Rps19, Rps6, Rraga, RT1-Da, S100a1, Sae1, Samm50, Sdhd, Selenop, Sephs2, Serping1, Sertad1, Sgta, Shmt2, Slc19a1, Slc22a1, Slc22a12, Slc22a2,
Slc25a3, Slc25a30, Slc25a4, Slc29a3, Slc31a2, Slc45a3, Slc6a18, Slc7a12, Slco1a1, Smad5, Snrpel1, Sod1, Sostdc1, Sparc, Spcs3, Spp1, Spp2, Sptbn1, Srgn, Srsf3, Ssr2, Stard10, Stmn1, Sumo3, Swi5,
Taldo1, Tceal9, Tff3, Tgm2, Tgoln2, Thada, Thap4, Timm23, Tmed2, Tmed7, Tmem223, Tmem50a, Tmem50b, Tmem51, Tmlhe, Tprg1l, Tpt1, Trappc2l, Trappc6a, Tsc22d1, Tspan12, Tst, Ube2r2, Ucp1, Umod,
Upb1, Uqcrh, Urod, Use1, Vdac3, Vps25, Vps29, Wfdc2, Wsb2, Xpo7, Xylb, Ybx1, Zfp36, Zfp36l1
